Silenced gene: HPCAL4
Species: Homo sapiens
Database: CM4AI KOLF21J CRISPRi Gene Perturbation Atlas, Harmonizome

Up-regulated genes (291):
ABCA8, ABRAXAS1, ADAMTS15, ADAMTS9, ADAMTSL5, ADGRD2, AFF4, AGBL4, ALDH3A1, ALDOB, ALG10B, ANXA2, APOBEC3H, ARHGEF35, ARHGEF7, ARPC1A, ART3, ASAH2B, ASIC4, BECN1, BIN2, BRD10, C14orf93, C1QTNF9, CACNG1,
CAMK2B, CAPS, CARD16, CATSPERQ, CCDC158, CCDC171, CCDC198, CCDC73, CCDC92B, CD177, CD226, CD80, CDH17, CDKN2B, CELSR2, CEP55, CES3, CFAP276, CHRD, CIDEA, CKAP2L, CLCNKB, CLDN12, CLDND1, CPO,
CRYGN, CSGALNACT1, CTRC, CTXND1, CWH43, CYP2A13, CYP46A1, DBX2, DCT, DOC2B, DPRX, EBF3, EHMT1, EID2, EIF4A1, ELAVL4, F7, FABP1, FBLN5, FCRLB, FGF16, FGF9, FSCN2, GABRA4, GABRB2,
GAK, GCNA, GCNT3, GFY, GGT5, GJB5, GJC1, GJD2, GLIPR1L2, GLIS1, GOLGA6A, GOLGA6B, GP1BB, GPAT3, GPR26, GRK7, GRM6, GTSF1, H2BC3, HESX1, HIGD2B, HPGDS, HTR1B, HYLS1, IGFALS,
IL11, IL33, IL5RA, IRX4, ISLR2, IZUMO3, JSRP1, KANSL2, KCNA1, KCNA7, KCNJ8, KCNMB1, KCNN4, KCNS1, KISS1, KLK1, KLK2, KRABD2, KREMEN1, KRT72, KYNU, LACTB, LAIR1, LCN2, LGALS1,
LGR5, LHX1, LKAAEAR1, LONRF2, LOXL4, LRRC31, LRRC46, LVRN, LY6G6D, LY6H, LY96, MEIG1, MEP1B, MMEL1, MROH6, MS4A13, MS4A3, MS4A4A, MSANTD1, MSMP, MSX1, MUTYH, MYLK2, MYO10, MYO1G,
NANOS2, NASP, NDST4, NDUFAF4, NECTIN4, NFE2, NHLH1, NLRC3, NLRP6, NMT2, NOTO, NPAP1, NPIPB15, NPR3, NPY1R, NSD2, NTN3, NXPH3, NYAP2, ODF2L, OOSP3, OR51M1, OR6N1, OVOL3, P2RY8,
PAPSS2, PARVA, PCDHAC2, PCDHB6, PCDHGA11, PCDHGA12, PCDHGA5, PCDHGA8, PCMTD2, PFN4, PIAS4, PIRT, PIWIL1, PLCZ1, PNKP, POMC, POSTN, PRM1, PRR18, PRR5, PRRT1B, PTGER1, PTH2, RAB26, RAB27A,
RAB44, RARA, RASL10A, RBBP8NL, REN, RESF1, RESP18, RGSL1, RIMBP2, RNASE6, RNASEH2C, RNF166, S100G, S100Z, SDR16C5, SDR42E2, SELE, SERPINB8, SERPINF1, SGCG, SH2D6, SHC4, SIAH3, SIM1, SIM2,
SLC25A2, SLC25A31, SLC26A1, SLC36A2, SLC38A8, SLC51B, SLC6A7, SLC9A3, SLX1B, SMLR1, SPATA45, SPINK13, SPINT3, SPMIP9, SPRR2E, SPRR2F, SRSF3, SSX5, STIP1, STMND1, STT3B, SUN3, TAF7, TAL2, TBC1D10C,
TBC1D3C, TBCA, TBX10, TEDDM1, TENM4, TENT5D, TFAP2A, TMEM184A, TMEM217, TMEM45B, TNFRSF13B, TNFSF13, TNR, TPM2, TRIM35, TRPV5, TSPAN1, TSPAN33, TSPOAP1, TUFM, TWIST1, UAP1L1, UBALD1, UBE2QL1, UBQLN1,
UCP3, USP26, VCX, VSTM1, VWC2L, YTHDC2, YWHAQ, ZBTB2, ZC3H18, ZDHHC15, ZEB1, ZG16, ZIC4, ZNF764, ZNF837, ZYX
